MMACHC
Homo sapiens, Harmonizome dataset LINCS L1000 CMAP CRISPR Knockout Consensus Signatures

methylmalonic aciduria (cobalamin deficiency) cblC type, with homocystinuria. The exact function of the protein encoded by this gene is not known, however, its C-terminal region shows similarity to TonB, a bacterial protein involved in energy transduction for cobalamin (vitamin B12) uptake. Hence, it is postulated that this protein may have a role in the binding and intracellular trafficking of cobalamin. Mutations in this gene are associated with methylmalonic aciduria and homocystinuria type cblC. [provided by RefSeq, Oct 2009] (NCBI Entrez Gene Database, 25974)

Link: https://ncbi.nlm.nih.gov/gene/25974
Set type: gene perturbation
Association: gene-gene associations by differential expression of gene A following perturbation of gene B
Measurement: gene expression by L1000 assay

Increased expression (249):
XIC, RELB, MAGEA3, HSPA1A, IFI6, IFIT1, TPBG, EIF5A, PLK2, IFI27, MX1, IFIT3, NFKBIE, ISG15, CHP1, OAS3, MAGEA12, IER5, IL32, NIBAN1, ELK3, CXCL8, BST2, PCDH9, IFI44,
H2BC5, DHRS2, CASP10, CDKN1A, HERC6, OAS2, MARCKS, CCNA2, S100A11, IRF7, OASL, GNG11, FXYD5, ABHD6, TRIP6, LGALS3BP, BCL3, GOLM1, UPP1, HMGCS1, PLAAT3, OAS1, TRIM16, GNAS, IFI35,
LGALS1, IFITM1, VPS37B, TNFRSF10B, HERC5, XAF1, IFI44L, IFITM3, RIGI, BEX3, PARP12, KRT15, CRK, COL6A2, TIMP1, TGFB1I1, ICAM2, TFPI2, PLXNC1, SP110, IRF9, GABRE, CD163, CD81, VWF,
EGR2, IFI16, MAFB, ARMCX3, MAGED2, MT1X, PFKFB3, TNFSF10, STK10, GPRC5A, LY6E, IL6ST, RSAD2, IFIT5, HSPA6, PDZK1IP1, ARPP19, LMO2, SLPI, PSMB8, IFIT2, MX2, DKK1, KRT7, ZNF91,
AKAP12, ARMCX6, MFAP2, TAP1, ID1, SERPINA1, KRT17, PNMA2, KLF5, EFHD2, GABRP, DCHS1, CTSL, MTUS1, PRAME, TSPAN8, F2RL1, KRT14, TLE1, SFRP1, ITGA3, PXDN, DUSP5, CRISPLD2, STEAP1,
HMOX1, MBOAT7, FN1, IFRD2, PI3, PDLIM4, VNN1, TRANK1, PPIF, USP6NL, MKNK2, SAMD9, EPHA2, TM4SF1, G0S2, ALDH1A2, TM4SF4, FZD2, DLK1, NUTF2, TCIRG1, RUNX3, SPR, MYBPC1, PSMB9,
OLFML2A, WASHC4, TNFAIP2, ADRB2, DBN1, SCAND1, TNIK, FOXO1, PWWP3A, EIF2S3, KLF6, NINJ1, CLIP2, HSPH1, ZFHX4, PLAAT4, ARMCX1, GALNT6, PSMD2, IL1RN, IFITM2, KRT13, TACSTD2, C1QA, RB1,
IQGAP2, RBPMS, BLTP2, MMP7, TRIM29, IL1RAP, STAB1, SMC1A, FBN2, UBE2L6, IFIH1, TGFA, BEX4, SH3BP4, GOLGA8A, ROBO1, CNTN1, H2BC12, ZFP36L1, CRABP2, CXCL10, CPNE1, MYLK, INPP4B, CFB,
POU2AF1, H1-0, DUSP7, RGL1, LOXL2, NLRP2, H2AC6, OXTR, BGN, PTPRE, EMP1, PDZD2, KYNU, TBL1X, TYMP, APOLD1, TESC, NOP56, TFF1, TSPYL5, CD14, CTSK, STARD13, SGK1, MT1HL1,
LY96, ANXA3, MT1F, SQSTM1, ELF1, GSTP1, ANO1, WDR43, SYNM, PLAUR, NR2F2, AP1S1, FXR1, RCBTB2, SLC7A7, GDF15, KLK10, EIF6, WDR45, PPFIBP2, SOBP, RND3, C1S, CEBPB

Decreased expression (248):
RPS4Y1, KDM5D, EIF1AY, CEBPA, PPP1R3C, DDX3Y, BCL11A, MAP7, CYB5A, TXNDC9, ADI1, CLC, ALDH5A1, CDH1, TOX3, ELANE, HPGD, NVL, USP9Y, RNASE2, EGLN3, SLC26A2, SPON1, EMX2, HILPDA,
CST7, GJA1, PLA2G2A, S100A8, FAM3C, PTGER4, PTGS2, PRTN3, AZU1, MS4A3, TPSAB1, AKR1C3, ASF1A, HMGB3, SMYD3, RNASE3, ME2, ADAM28, SNAP25, CITED2, TGFBR3, FCER1A, ATP2B4, EFEMP1, DCK,
CD69, PRUNE2, SLC3A1, TMEM168, GALNT1, EREG, RGCC, NPR3, ENO2, HBD, BIN2, CPA3, ABCC4, TBX2, HMGCR, ASH2L, MEIS1, CREB3L2, MRTFB, DCUN1D4, PPP3CB, SH3YL1, PCK1, SKP1, DIPK1A,
UGP2, ACAT1, APOC2, IGFBP5, DUSP2, PRG2, ACKR3, CRYM, CBR4, EFHD1, MS4A12, PANK3, APLP2, FAM149A, CYCS, HMGN4, SERPINI1, ITGA8, HPGDS, RAB4A, ADA, CD46, IMPA2, ANGPT1, IVNS1ABP,
SFTPA2, GPR183, SPTSSA, NUSAP1, ZNF451, SCGB1D2, COBLL1, SUMO3, NTS, DSTN, GLO1, ADAMTS1, TUBB2A, PLPP3, MAD2L1, MFAP5, PCOLCE2, RHOA, CETN2, PPP1CB, CNOT8, TIMP3, ZNF331, ECI2, ID4,
BEX1, RAB20, UXS1, C14orf132, HADHA, PIR, GRB7, DAB2, CCNB2, FOXC1, CD2, STOM, TMEM14B, CALU, CHGA, FCGBP, PTPN22, TARBP1, ACTR2, UQCRC2, ACSM3, MGST3, PSMA6, INSIG1, B3GNT2,
SCGB2A1, ZFP36L2, HBB, LMAN1, PPP2R5E, TXNIP, PTP4A1, STMN2, CRIM1, RPA3, CXCL14, AHI1, CMAHP, ADH1B, LTBP1, ZG16, NREP, MPO, CRLF1, DAZAP2, COLEC12, MYB, COG7, DDHD2, SCP2,
S100A6, TLCD3A, FAM8A1, CDHR1, CHGB, SELENBP1, SEH1L, EAF2, DENND2D, AQP1, RHOT1, HSD11B2, FABP1, ATP8B4, TACC1, EIF2AK2, MRS2, STX6, OLR1, SRP72, TTTY15, SCNN1A, MEF2C, BDKRB1, LORICRIN,
PCSK1, SLC6A8, RRM2, SSX2IP, ALOX5AP, TSC22D1, PLA2G4A, HLTF, GALNT11, NINJ2, GSAP, KCNK5, GPER1, ADK, NSF, DCXR, HSP90B2P, EPHA1, SESN1, TMEM47, DPP4, ITPR1, ACAT2, CD200, DLEU1,
LGR5, SCRG1, MAP3K5, TMEM38B, CHST1, ABHD17B, BNIP3L, CA4, GAL, CADM1, CHEK1, RAB33A, EAPP, COMMD8, ITGB7, SMIM8, MAN1A2, METTL8, TMEM50B, CLCA1, ATP11B, ADARB1, AKAP7
